Gene list: estradiol homo sapiens gpl6102 gse11567 chdir
Species: Homo sapiens
Database: Enrichr library Drug Perturbations from GEO 2014
Study: GSE11567
Set type: genes differentially expressed after treatment with a drug or compound
Resource: http://www.ncbi.nlm.nih.gov/geo/

Up-regulated or higher (316):
CHCHD2, UCHL3, PFN1, PAICS, COPS3, RPL24, EIF4G2, RPL5, EPN1, UFM1, TMEM183A, EIF1, TSC22D1, YBX1, RPP21, ATP5MF, SLC38A1, GPI, IRX3, PSMA3, DBI, IMPDH2, TIMM23, IDH3B, RPS12,
TSPAN13, CCN1, DNAJC28, PPP2R1A, KANSL2, BCLAF1, SRSF5, IMP3, EGR1, SLC7A5, TM4SF1, PHB2, PPP2R5A, TMEM9B, ZNHIT1, MYL12A, YWHAQ, LAMP1, PSME1, SARAF, MTCH1, SOD1, ARL6IP1, CALM2, PSMB1,
RND3, SUPT16H, S100A14, NDUFA3, RPL22, ATP5PD, DNAJB9, DUSP5, EIF3E, RPL39, ZFAND5, ALDOA, MRPL15, ID3, DCUN1D5, NDUFA1, DUSP1, RBM23, JUND, DDX5, ACTL6A, LDLR, ADAM15, HSP90AA1, MARCKS,
H2BC12, ATAD2, TKT, EXOSC6, PRDX5, LITAF, TRIB3, PSMB7, RPL13AP20, DCTN2, TOMM7, KRT80, ILF2, TFAP2C, IRX2, RNF114, DDIT4, EFNA1, NDUFB8, VASN, TUFT1, SPDYE8, NMRAL1, PABPC1, DECR1,
RPS6, CBX4, NCOA7, CEBPB, UHMK1, XAGE1A, SEC24C, PPP1R15A, ABRACL, TPI1, RPL9, ATP5PO, RPS8, ACTG1, GRWD1, CX3CL1, TUG1, RPS29, HEBP2, NOP53, NCOA4, ANLN, PDCD6, BLMH, BNIP3,
UBB, MANF, DYNLL1, TGIF1, RNF19A, SPCS2, CCN2, NPIPB3, G3BP1, ASS1, ATF4, RPLP2, FASN, SRF, UQCRHL, SLC25A5, CNBP, DDX21, CKS1B, TAGLN2, THBS1, BET1L, CDC37, PSMC1, PRC1,
SNRPG, HSPE1, WASL, EIF3H, ANP32B, MAL2, HMGCS1, ABHD17C, OXSR1, CDCA5, MT1X, SRP14, HNRNPAB, CCT8, NET1, RAB5IF, TUBA1C, MARCHF7, DAZAP2, MRPS22, SRSF9, HERPUD1, SLC7A1, STARD3, VCL,
ATF3, KLF9, NAA20, CDC25B, PNN, MMADHC, GTPBP4, AMY1C, SH3BP4, HSPB1, POLD2, RPS4X, RPL8, NUCKS1, RBM22, RPS14, KBTBD2, RPS9, TOMM40, TMEM14C, PGK1, MYL12B, EIF4A3, LSM5, HGS,
NDUFAB1, NFKBIA, ZFP36, NPM1, IFI30, ATP5F1B, H2AZ1, LRP8, DYNC1H1, CEBPD, CSRNP1, DDX39A, ERRFI1, DYNC2I2, EIF4A1, STRAP, EIF3L, SMC4, CD81, TALDO1, CITED4, MYC, HMGN1, CARHSP1, NDUFS7,
S100A10, DUSP4, TUBB, IGFBP5, RFC4, YWHAB, S100A13, HNRNPM, KCTD5, CTNNA1, TPM3, EIF1AX, SRSF6, MATR3, CPNE3, RHPN2, STX16, INSIG1, NSUN2, KLF6, KLF2, WASHC1, DNAJC9, RPN1, BUD31,
OAZ1, EDN1, MT1F, EIF6, RGS16, ELF3, SERTAD1, RCAN1, RUSC1, PRNP, SUMO3, SAT1, RHOB, H3-3A, DDIT3, GOT2, TMED3, MYL6, DHRS2, STOM, SET, PSMD4, IER3, RABGGTB, MLEC,
ZNF486, CCT6A, RHOA, ARF1, RPS5, TMEM258, SLC20A1, RPL32, FRMD8, NQO1, DPM1, COX5A, MRPL51, ADM, LASP1, ZNF593, GAPDH, TBATA, MT1A, SDC4, CSRP1, TMSB10, PPA1, FOS, CCT3,
EZR, RPS24, CDC20, BHLHE40, CEP20, SND1, HSP90B1, GNL2, NOL11, EPCAM, EIF4B, RPL13AP3, CPSF4, MT2A, LAMA5, ETF1

Down-regulated or lower (289):
ACLY, ACTB, ADGRG1, ADIRF, AHCYL1, AHNAK, AIMP2, ALDH1A3, ALKBH5, AP2S1, ARF5, ARPC3, ATIC, ATP1A1, ATP5F1A, ATP5F1C, ATP5F1D, ATP5F1EP2, ATP5ME, ATP5PF, ATP6V0B, ATP6V0C, ATP6V1B2, ATP6V1G1, B2M,
BCAP31, BCYRN1, BOLA2, BOP1, BSG, C19orf53, CAB39, CALM3, CAMK2N1, CAPZA2, CCAR1, CCDC6, CCNI, CD24, CD9, CDC14B, CDK12, CENPB, CHCHD4, CLIC3, CLN3, CLNS1A, CMC2, CNDP2, COMMD6,
COPB1, CORO1B, COX17, COX5B, COX6B1, COX6C, COX7A2, COX8A, COXFA4, CRABP2, CRAT, CUTA, CYC1, CYP1A1, DAG1, DCTPP1, DCXR, DEDD2, DHCR24, DPM3, EBNA1BP2, EDF1, EEF1A1, EEF1A2, EEF1B2,
EEF1G, EEF2, EFHD1, EIF3D, EIF3F, ENO1, FAM3A, FAU, FIS1, GGCT, GHITM, GID8, GLRX5, GLTP, GM2A, GNL3L, GOLGA3, GPD1L, GPX4, GUK1, H19, HACD3, HADH, HEXB, HIBADH,
HIGD2A, HINT1, HSP90AB1, HSPA1A, HSPA1B, HSPA8, HSPD1, IARS2, ICMT, IDH2, IL18, INTS6, KAT2A, KRT10, KRT10-AS1, KRT8, KRT81, LAPTM4B, LDHA, LGALS1, LRRC26, LSM4, LY6E, MAPK3, MCM4,
MGST2, MIF, MRPL13, MRPL32, MRPL33, MRPL36, MRPL37, MRPS21, MTA1, MTLN, MUCL1, MYLIP, NCBP2, NDUFA11, NDUFA2, NDUFA8, NDUFB11, NDUFB2, NDUFB9, NDUFS3, NDUFS4, NDUFS6, NOP10, NRDE2, NUDT1,
ODC1, P4HB, PARK7, PARP1, PCBD1, PDXK, PEBP1, PEX2, PLOD1, PMEPA1, POLE, POLR1D, POLR2F, POLR2H, PON2, PPP1R14B, PPP4C, PRCP, PRDX6, PRICKLE4, PRKAR1A, PRSS8, PSAP, PSMC1, PSMD12,
PXMP4, QARS, QPRT, RAB3GAP1, RABAC1, RABGAP1, RAD21, RAE1, RANGAP1, RBX1, RHOC, RNF149, ROMO1, RPL11, RPL12, RPL13A, RPL13AP6, RPL15, RPL19, RPL22, RPL23A, RPL26, RPL27, RPL3, RPL30,
RPL31, RPL35, RPL35A, RPL36, RPL38, RPL6, RPLP0, RPN2, RPS10, RPS11, RPS13, RPS15A, RPS16, RPS17, RPS25, RPS27, RPS27A, RPS28, RPS3, RPS3A, RRM1, RRP7BP, RTF2, S100A11, S100A16,
S100A4, S100A9, SAPCD2, SCD, SCGB2A2, SCNN1A, SDHA, SELENOW, SEPTIN9, SERF2, SF3B6, SLC25A51, SLC25A6, SLC39A10, SMARCE1, SNAR-A1, SSBP1, SSR2, SSR4, SSU72, STARD7, TAGLN2, TCEAL4, TENT5A, TFF3,
TFRC, THEM6, TM9SF1, TMEM179B, TMEM205, TMEM256, TMEM59, TNPO2, TOMM20, TOMM5, TPM1, TPT1, TRAPPC6A, TRMT112, TSPAN4, TSPAN9, TSPO, TSR2, TUBA1A, TUBB4B, TXNIP, UBA52, UBE2S, UPF2, UQCC1,
UQCRFS1, UQCRQ, URI1, URM1, VAMP8, VDAC2, VTCN1, WBP1, WWP1, XBP1, YY1, ZHX1, ZNF296, ZNF428
